AF-31-RV78_1uM
Homo sapiens, Harmonizome dataset NIBR DRUG-seq U2OS MoA Box Gene Expression Profiles

Dose=1uM, targeting NOS3, PAH, TH, TPH1 (Novartis, 44257)

Link: https://pubchem.ncbi.nlm.nih.gov/compound/44257
Set type: drug perturbation
Association: gene-drug perturbation associations by differential expression of gene following drug perturbation
Measurement: gene expression by RNA-seq

Increased expression (20):
APRT TUBB RHOG IFRD2 RPS3 ZNF740 MORF4L2 CSNK1E MCRS1 ARHGEF39 SEC61A1 LINC02762 MT1E RPS10-NUDT3 HMGA1 CSNK2B SOX9 IFITM3 NOC4L KRT17

Decreased expression (9):
- MTHFD1L (methylenetetrahydrofolate dehydrogenase (NADP+ dependent) 1 like)
- RPL12 (ribosomal protein L12)
- RPL4 (ribosomal protein L4)
- RAB8B (RAB8B, member RAS oncogene family)
- RPL27 (ribosomal protein L27)
- RPL27A (ribosomal protein L27a)
- PTPN2 (protein tyrosine phosphatase non-receptor type 2)
- TOMM7 (translocase of outer mitochondrial membrane 7)
- PRDX1 (peroxiredoxin 1)
